Gene set: TRIM2
Species: Homo sapiens
Database: Harmonizome dataset CM4AI KOLF21J CRISPRi Gene Perturbation Atlas
Description: tripartite motif containing 2. The protein encoded by this gene is a member of the tripartite motif (TRIM) family. The TRIM motif includes three zinc-binding domains, a RING, a B-box type 1 and a B-box type 2, and a coiled-coil region. The protein localizes to cytoplasmic filaments. It plays a neuroprotective role and functions as an E3-ubiquitin ligase in proteasome-mediated degradation of target proteins. Mutations in this gene can cause early-onset axonal neuropathy. Alternative splicing results in multiple transcript variants. [provided by RefSeq, Nov 2014] (NCBI Entrez Gene Database, 23321)
Set type: gene perturbation
Association: gene-gene perturbation associations by differential expression of gene A following perturbation of gene B
Measurement: gene expression by RNA-seq

Increased expression (234):
LOXHD1, KIAA1755, C11orf87, SLC52A1, FAM177B, C2orf72, ACE2, NTRK2, DMBX1, SLC25A45, AKR7L, KCNA6, C10orf90, DRD1, C1orf87, MUCL3, KLHL31, STAB1, ZPBP, CPHXL, SPMIP10, ADH4, IQCN, MS4A4E, OR52H1,
HMGCLL1, NR1H4, SLC6A5, FOXL1, XPNPEP2, CD5, CD6, TMPRSS11D, FOXQ1, SLC6A18, PI16, SCN2B, OR8A1, GCKR, BHLHE40, PTK6, ZNF556, CD164L2, TTLL8, MEIKIN, OC90, DLL4, CHRND, MUSK, SCNN1G,
TRIM10, GLUD2, TNNI2, DLD, TM4SF20, RASA4B, CABS1, TKTL2, TKTL1, MUC20, LRTM3, CFAP65, UNC93A, YIPF7, PNLIPRP1, DNAAF1, TMPRSS7, CYLC1, ASB4, GATA1, ASDURF, TAFA3, FAM90A12, OR56B2, RPS21-DT,
RAB4A-AS1, AKAIN1, TEX13D, DNAAF6, GARIN6, CGB3, NDP, MROH5, TMEM236, CATSPERD, THPO, PTGDR2, ZNF865, ACTL8, SCARA5, SYCP2, WEE2, PGC, APOBEC1, PCDHGC5, OR10AG1, IL7R, SAMD11, OOSP1, VCX3B,
MS4A13, EXOC3L1, C1QTNF9, MS4A6E, PSG8, ZNF366, RPA4, A3GALT2, CH25H, SHOX2, ERVV-1, ANKRD65, NIPAL4, GOLGA8T, TOPAZ1, ADGRF5, CALHM3, PLGLB2, PTGDR, SERPINB3, ECM1, TRIM50, DMTN, AKNAD1, CD5L,
EPHA5, DMRT1, NR5A1, OTOP2, TMEM31, IGLL1, DND1, UBXN10, PDZRN4, VWA7, PGK2, APOC2, IGIP, RBBP8NL, C22orf42, C2CD4A, AGXT2, TAT, PLA2G2C, ASGR2, DNAH8, SERPINC1, LPA, SMPD1, LAMB4,
DRC1, PASD1, CD33, LVRN, RGS13, FGF6, IL18R1, IL2RG, MB, SPHK1, RSPH1, GREM1, TRPM8, FCAR, MEIS1, HPGDS, MSLN, PCDHB9, KLK5, TNFAIP3, KCNH6, CREBRF, ANKRD44, BPGM, AP2A2,
CUL4B, FAM32A, LDAF1, ECHDC2, UBTD2, CEBPD, PLEKHM3, MFSD11, ZFYVE26, ZNF326, ZNF630, SLC38A6, ZDHHC21, MANF, FBXO7, TTC7A, ADAMTS16, PCDHGB4, GJD3, RSKR, USP14, MOG, CSNK1G1, RAF1, TBX6,
NUP62, ZNF283, CCND1, PKD1L3, ZYX, TIGAR, MIDN, CCNT2, FCN3, XKRX, HSF5, KLHDC8A, PNPLA8, MBD2, NBEA, TLCD5, WDR26, PARP8, OAT, PARVA, ZC2HC1A, TST, MMS22L, CHCHD7, NSMAF,
PERP, CBX4, TMPO, MIGA2, GHRL, SAP25, MXRA5, SFXN2, BOD1

Decreased expression (116):
- NFIB (nuclear factor I B)
- GOLGA6L7 (golgin A6 family like 7)
- VWC2 (von Willebrand factor C domain containing 2)
- WDR59 (WD repeat domain 59)
- ZEB1 (zinc finger E-box binding homeobox 1)
- HHAT (hedgehog acyltransferase)
- OAZ3 (ornithine decarboxylase antizyme 3)
- BTBD19 (BTB domain containing 19)
- ACRBP (acrosin binding protein)
- TREH (trehalase)
- CXCR6 (C-X-C motif chemokine receptor 6)
- CXCR5 (C-X-C motif chemokine receptor 5)
- TFF3 (trefoil factor 3)
- ACOT1 (acyl-CoA thioesterase 1)
- UPK3B (uroplakin 3B)
- LOC122526780 (uncharacterized LOC122526780)
- TSKS (testis specific serine kinase substrate)
- ZMYND12 (zinc finger MYND-type containing 12)
- NHLRC4 (NHL repeat containing 4)
- ALDH3B1 (aldehyde dehydrogenase 3 family member B1)
- GRK7 (G protein-coupled receptor kinase 7)
- H4C12 (H4 clustered histone 12)
- FCER1G (Fc epsilon receptor Ig)
- TEX29 (testis expressed 29)
- NXPH4 (neurexophilin 4)
- PROKR1 (prokineticin receptor 1)
- GFY (golgi associated olfactory signaling regulator)
- TMPPE (transmembrane protein with metallophosphoesterase domain)
- TTLL13 (tubulin tyrosine ligase like 13)
- VCX (variable charge X-linked)
- HRH1 (histamine receptor H1)
- LHX1 (LIM homeobox 1)
- ENTHD1 (ENTH domain containing 1)
- KISS1 (KiSS-1 metastasis suppressor)
- ANKFN1 (ankyrin repeat and fibronectin type III domain containing 1)
- DDX4 (DEAD-box helicase 4)
- TCP11L2 (t-complex 11 like 2)
- PRKCH (protein kinase C eta)
- DEF6 (DEF6 guanine nucleotide exchange factor)
- TMUB2 (transmembrane and ubiquitin like domain containing 2)
- PRB3 (proline rich protein BstNI subfamily 3)
- DDX3X (DEAD-box helicase 3 X-linked)
- EXOSC4 (exosome component 4)
- RPLP1 (ribosomal protein lateral stalk subunit P1)
- ZBTB21 (zinc finger and BTB domain containing 21)
- CLDN15 (claudin 15)
- PPM1E (protein phosphatase, Mg2+/Mn2+ dependent 1E)
- EPB41L1 (erythrocyte membrane protein band 4.1 like 1)
- AKR1C1 (aldo-keto reductase family 1 member C1)
- RHBG (Rh family B glycoprotein)
- STRBP (spermatid perinuclear RNA binding protein)
- NUMB (NUMB endocytic adaptor protein)
- SPATA6 (spermatogenesis associated 6)
- HACE1 (HECT domain and ankyrin repeat containing E3 ubiquitin protein ligase 1)
- SCUBE1 (signal peptide, CUB domain and EGF like domain containing 1)
- DAZAP1 (DAZ associated protein 1)
- SMIM36 (small integral membrane protein 36)
- APOB (apolipoprotein B)
- ZKSCAN5 (zinc finger with KRAB and SCAN domains 5)
- FCHSD2 (FCH and double SH3 domains 2)
- CDC25C (cell division cycle 25C)
- CACNA1G (calcium voltage-gated channel subunit alpha1 G)
- GAMT (guanidinoacetate N-methyltransferase)
- SYPL2 (synaptophysin like 2)
- EPN1 (epsin 1)
- RPSA (ribosomal protein SA)
- PRKRA (protein activator of interferon induced protein kinase EIF2AK2)
- PDE3B (phosphodiesterase 3B)
- HNRNPL (heterogeneous nuclear ribonucleoprotein L)
- WSCD1 (WSC domain sialate O sulfotransferase 1)
- DSCAML1 (DS cell adhesion molecule like 1)
- CRACD (capping protein inhibiting regulator of actin dynamics)
- MED28 (mediator complex subunit 28)
- E2F2 (E2F transcription factor 2)
- IFTAP (intraflagellar transport associated protein)
- PYGB (glycogen phosphorylase B)
- TRAF2 (TNF receptor associated factor 2)
- FRS3 (fibroblast growth factor receptor substrate 3)
- NBDY (negative regulator of P-body association)
- TCEAL7 (transcription elongation factor A like 7)
- COL6A6 (collagen type VI alpha 6 chain)
- PCDHGA1 (protocadherin gamma subfamily A, 1)
- AKR7A2 (aldo-keto reductase family 7 member A2)
- KGD4 (alpha-ketoglutarate dehydrogenase subunit 4)
- TRIR (telomerase RNA component interacting RNase)
- DPY19L2 (dpy-19 like 2)
- DCP1B (decapping mRNA 1B)
- AZU1 (azurocidin 1)
- TMEM256 (transmembrane protein 256)
- RND2 (Rho family GTPase 2)
- ODAD1 (outer dynein arm docking complex subunit 1)
- ZZEF1 (zinc finger ZZ-type and EF-hand domain containing 1)
- SIX5 (SIX homeobox 5)
- CFAP100 (cilia and flagella associated protein 100)
- SMOC1 (SPARC related modular calcium binding 1)
- RAB25 (RAB25, member RAS oncogene family)
- SEC61A1 (SEC61 translocon subunit alpha 1)
- AAMDC (adipogenesis associated Mth938 domain containing)
- TMEM170A (transmembrane protein 170A)
- DEMA1 (DPM1 ER membrane anchor 1)
- SPRY1 (sprouty RTK signaling antagonist 1)
- TMEM200B (transmembrane protein 200B)
- PKNOX2 (PBX/knotted 1 homeobox 2)
- GRIN2C (glutamate ionotropic receptor NMDA type subunit 2C)
- MMP19 (matrix metallopeptidase 19)
- NPB (neuropeptide B)
- CPZ (carboxypeptidase Z)
- CERCAM (cerebral endothelial cell adhesion molecule)
- FRAT2 (FRAT regulator of Wnt signaling pathway 2)
- ALCAM (activated leukocyte cell adhesion molecule)
- ANKRD18B (ankyrin repeat domain 18B)
- MAPK1 (mitogen-activated protein kinase 1)
- LSG1 (large 60S subunit nuclear export GTPase 1)
- CSTF3 (cleavage stimulation factor subunit 3)
- MRPL23 (mitochondrial ribosomal protein L23)
- EFNA5 (ephrin A5)
